Mitoxantrone (dihydrochloride)_HCT15
Homo sapiens, Harmonizome dataset Tahoe Therapeutics Tahoe 100M Perturbation Atlas

Mitoxantrone (dihydrochloride) perturbation in HCT15 cell line (Tahoe Therapeutics)

Set type: drug perturbation
Association: gene-drug perturbation associations by differential expression of gene following drug perturbation
Measurement: gene expression by RNA-seq

Increased expression (100):
GBE1, INTS6, TENM3, APLP2, ZSWIM6, CEMIP2, KDM4C, HIVEP2, ZNF638, SPTAN1, TXNRD1, AGAP1, PRELID2, EXOC6B, PDE4D, GPHN, EIF4G2, ADARB1, CHRM3, IMMP2L, RUNX1, HELZ, EEF1A1, BCAS3, UTRN,
SFPQ, SON, LRBA, DYNC1H1, MYCBP2, RERE, PCBP2, FHIT, KIAA1217, NEDD4L, SLC7A11, POLR2A, HSPA8, CLU, ARL15, HOMER1, GLS2, LRRC23, CTNNA1, SIPA1L1, PARD3B, BBX, CRIM1, SLC12A2, MED13,
ARHGEF12, DIAPH1, VPS13B, RIPK1, ATXN1, TFRC, RYBP, PCM1, VPS13D, SGMS2, SMYD3, FOCAD, METTL15, MYH9, TJP1, CLEC16A, TMTC2, SH3GL2, IFRD1, ITGA2, TNRC6A, YAP1, MYO5A, ASPH, NABP1,
FER, LCOR, TOR1AIP2, PUM1, SCFD1, TAS2R14, PTPRG, WWOX, PCNX2, CDKAL1, PIK3R3, MACROD2, KTN1, GAN, ITSN1, EZH2, ARHGAP26, LUC7L3, EIF4G1, CAPRIN2, PLOD2, BRD2, UBAP2, AFDN, PDLIM5

Decreased expression (100):
PTMA NDRG1 TPT1 FAT1 TMSB10 AHNAK GAPDH RPS6 MKI67 RPS8 ENO1 TPM4 RPL35A KRT18 TOP2A PKM RPS3 RPL34 SERINC5 SCD RPLP0 TUBA1B RPS13 S100A6 RPL26
RPL11 RPL31 ERRFI1 S100A9 MT2A NFAT5 RPLP2 KPNB1 ACTG1 MSI2 KRT19 RPS25 RPLP1 RPS17 RPS27A RPS24 LDHA RPL37A TUBB RPL8 TUBB4B GNB1 RPL23 RPS19 S100A10
DLG1 RPL30 EPCAM RPS14 EZR RACK1 RPS12 RPS23 RBPJ RPL27A HMGA2 RPL19 POTEF RPS11 NUCKS1 RPS21 POFUT4 PHLDA1 RPL18 HLA-B SLC2A3 RPL36A EGR1 SLC38A2 RPL37
RPS15 ARL6IP1 PGK1 HLA-A RPL32 RHOA SERPINB1 IFITM3 RAD21 PFN1 DDX17 ERO1A RPL15 RPS10 ITGB4 RPL9 NPEPPS SERBP1 LOC112694756 SH3BP4 EREG PABPC1 LLGL2 RPL38 RPS29
